Organism: Homo sapiens
Source: Enrichr library LINCS L1000 Chem Pert
Set type: genes differentially expressed after treatment with a drug or compound
Resource: https://clue.io/

Up-regulated or higher (43):
- ALCAM (activated leukocyte cell adhesion molecule)
- ALDOB (aldolase, fructose-bisphosphate B)
- AUTS2 (activator of transcription and developmental regulator AUTS2)
- CA1 (carbonic anhydrase 1)
- CALD1 (caldesmon 1)
- CD9 (CD9 molecule)
- CHIT1 (chitinase 1)
- CLC (Charcot-Leyden crystal galectin)
- CLDN3 (claudin 3)
- CRISP3 (cysteine rich secretory protein 3)
- CTSZ (cathepsin Z)
- CXCL14 (C-X-C motif chemokine ligand 14)
- FAM30A (family with sequence similarity 30 member A)
- FAS (Fas cell surface death receptor)
- FCGBP (Fc gamma binding protein)
- GPATCH8 (G-patch domain containing 8)
- H3-3B (H3.3 histone B)
- HBB (hemoglobin subunit beta)
- HMGCS2 (3-hydroxy-3-methylglutaryl-CoA synthase 2)
- IDS (iduronate 2-sulfatase)
- IFITM1 (interferon induced transmembrane protein 1)
- IGF2BP3 (insulin like growth factor 2 mRNA binding protein 3)
- IGFBP3 (insulin like growth factor binding protein 3)
- IGHM (immunoglobulin heavy constant mu)
- LCP1 (lymphocyte cytosolic protein 1)
- MAGEA3 (MAGE family member A3)
- MAGEA6 (MAGE family member A6)
- MAP7 (microtubule associated protein 7)
- MLLT11 (MLLT11 transcription factor 7 cofactor)
- MYO6 (myosin VI)
- PEBP1 (phosphatidylethanolamine binding protein 1)
- PERP (p53 apoptosis effector related to PMP22)
- PMEPA1 (prostate transmembrane protein, androgen induced 1)
- PPARD (peroxisome proliferator activated receptor delta)
- PTHLH (parathyroid hormone like hormone)
- RNASE2 (ribonuclease A family member 2)
- SEL1L3 (SEL1L family member 3)
- SELENOP (selenoprotein P)
- SPP1 (secreted phosphoprotein 1)
- SRGN (serglycin)
- TFF3 (trefoil factor 3)
- TMEM47 (transmembrane protein 47)
- VNN1 (vanin 1)

Down-regulated or lower (31):
- AKR7A2 (aldo-keto reductase family 7 member A2)
- APEX1 (apurinic/apyrimidinic endodeoxyribonuclease 1)
- ASS1 (argininosuccinate synthase 1)
- CEP15 (centrosomal protein 15)
- CHMP4A (charged multivesicular body protein 4A)
- COA3 (cytochrome c oxidase assembly factor 3)
- FXYD3 (FXYD domain containing ion transport regulator 3)
- GABRP (gamma-aminobutyric acid type A receptor subunit pi)
- GALE (UDP-galactose-4-epimerase)
- GATA3 (GATA binding protein 3)
- HNMT (histamine N-methyltransferase)
- HPGD (15-hydroxyprostaglandin dehydrogenase)
- ID1 (inhibitor of DNA binding 1)
- IMPDH2 (inosine monophosphate dehydrogenase 2)
- MRPL12 (mitochondrial ribosomal protein L12)
- MRPS16 (mitochondrial ribosomal protein S16)
- MYRF (myelin regulatory factor)
- NQO1 (NAD(P)H quinone dehydrogenase 1)
- PEG10 (paternally expressed 10)
- POLD4 (DNA polymerase delta 4, accessory subunit)
- POLR2L (RNA polymerase II, I and III subunit L)
- PSMB9 (proteasome 20S subunit beta 9)
- RNASEH2A (ribonuclease H2 subunit A)
- RNH1 (ribonuclease/angiogenin inhibitor 1)
- RRM2 (ribonucleotide reductase regulatory subunit M2)
- SERPINA1 (serpin family A member 1)
- SLC25A6 (solute carrier family 25 member 6)
- TAF10 (TATA-box binding protein associated factor 10)
- TGM2 (transglutaminase 2)
- TRIP6 (thyroid hormone receptor interactor 6)
- ZDHHC6 (zDHHC palmitoyltransferase 6)

Set: LJP006 HME1 24H-linifanib-3.33
